Organism: Homo sapiens
Source: Enrichr library Sciplex Drug Perturbation Signatures 2025
Set type: genes differentially expressed after treatment with a drug or compound
Resource: https://jaspar.elixir.no/

Up-regulated or higher (499):
ABI2 ABL2 ACTG1 ACTN4 ADAMTS6 ADCY8 ADGRB3 ADGRE2 ADGRL1 AFF4 AHNAK AK8 AKAP10 ALDH1A1 ALDH1A2 ALG8 ANP32E ANXA1 APLP2 APOOL ARHGAP12 ARID1A ARID3A ARID4B ARIH2
ATIC ATP5F1B ATP5F1E ATP5MC3 ATP6V0E1 BACH2 BAG2 BAIAP2 BAZ1B BAZ2A BBLN BCAS3 BICD1 BLVRB BMP2K BOD1L1 BRD4 BRI3BP BSDC1 BSG CALM2 CALR CALU CAMKMT CAMTA1
CANX CAP1 CAPN2 CAPZB CATSPER2 CAVIN1 CBR4 CCDC6 CCNL1 CCT2 CCT5 CCT7 CD2AP CD47 CD81 CDC42BPA CDH12 CDK6 CELSR2 CENPB CENPK CFDP1 CFLAR CGGBP1 CHD7
CHST11 CLCN7 CLHC1 CLIC1 CLSTN1 CLYBL CMBL CNKSR3 COLGALT2 COPA COX5B CPEB4 CPPED1 CPQ CRADD CREB3L2 CTDSPL2 CTSB CUTA CUX1 CYRIB CYTH3 DAZAP1 DCAF6 DCTN2
DDI2 DDIT4 DDX56 DENND4C DHCR7 DHRS3 DHTKD1 DHX30 DIAPH1 DIAPH3 DIPK1A DLG1 DMXL2 DNAJC3 DNAJC6 DNAJC7 DOCK11 DOCK2 DPY19L1 DST DYNC1H1 ECE1 EEF2 EEF2K EFTUD2
EIF1 EIF3A EIF3G EIF3K EIF4G1 ELL2 ELOVL5 ELOVL6 EMC1 ENO1 EPB41 EPHB4 EPRS1 EPS15 ERC2 ESCO1 EXO1 EXOC6 EXOC6B EZH2 EZR FADS2 FAM120A FAM178B FANCL
FASTKD1 FGD6 FLNA FLNB FLVCR1 FN1 FNDC3B FOXP1 FOXRED2 FRMD4A FRYL FTH1 FTO GABRG3 GALNT10 GAPDH GAPVD1 GART GATA1 GGA2 GLCCI1 GLO1 GMDS GMPR GNAS
GNB1 GNGT1 GOLGB1 GSE1 GSTCD GSTO1 GTF2H3 GTF2IRD1 GULP1 H1-2 H2AZ1 H3C4 HBA1 HBE1 HBG1 HBG2 HBZ HDLBP HEATR1 HERC1 HIBADH HIC2 HIP1 HMGA1 HNRNPA1
HNRNPLL HSP90AA1 HSP90AB1 HSP90B1 HSPA8 HSPD1 HSPG2 HUWE1 IARS1 IGF1R IGF2BP2 IGFBP4 IL10RB IQGAP1 IQGAP2 ISYNA1 ITGA5 ITGAV ITGB1 JPT1 KAZN KCNH2 KIAA1958 KIF1B KIF20B
KIFC3 KLHL5 KPNB1 KRT8 LAPTM4B LAPTM5 LARP1 LGR4 LIMK2 LMAN1 LOC112694756 LRBA LYZ MAN1A1 MAP1B MAP3K20 MAP3K8 MAP7 MAPKAPK2 MCM7 MDN1 MFGE8 MICU1 MKI67 MLXIP
MOB3A MRPS18B MTA3 MTDH MUSK MYH10 MYH9 NAV1 NCAPG NCEH1 NCLN NDUFS5 NEBL NFIB NIPBL NLK NMT1 NMU NOL4L NOSTRIN NR3C1 NT5C2 NT5DC2 NUCB1 NUDT5
NUP160 NUSAP1 OLA1 ORAI2 ORC4 OS9 OSBPL6 P2RX1 P4HA1 PARD3 PBX4 PDIA4 PDZD8 PEAK1 PEX3 PEX6 PFN1 PHF20 PHKA2 PHRF1 PICALM PIK3C2A PIKFYVE PITX1 PKM
PMS2 POTEF POU2F1 PPIP5K1 PPM1G PPP1R12A PPP1R16B PPP1R9B PPP2CB PRELID2 PREX1 PRKAR2A PRKD2 PRPF38A PRRC2B PSMA7 PSMD1 PSMD11 PSMD13 PSMD14 PTCD3 PTGES2 PTGR1 PTMS PTPRJ
RAB10 RAB11FIP1 RAB11FIP3 RAB2A RAB8B RABGAP1 RABGAP1L RACK1 RBFOX2 RBL1 RBM15 RCOR1 RELN REPS1 RHD RICTOR RIPOR3 RNF24 RPL14 RPL18 RPL19 RPL23 RPL23A RPL27A RPL29
RPL3 RPL34 RPL35 RPL35A RPL37 RPL37A RPL5 RPL7L1 RPLP0 RPLP1 RPLP2 RPN2 RPRD2 RPS11 RPS12 RPS15 RPS18 RPS2 RPS23 RPS3 RPS5 RPS6 RPS8 RPSA RREB1
RRP12 RSRC1 RTN4 RUNX1 RUSC2 RYBP RYR1 SACK1A SAE1 SCAND3 SCFD2 SCMH1 SEL1L3 SENP7 SERPINB6 SF3B2 SF3B3 SFTPA2 SLC11A2 SLC22A23 SLC25A1 SLC25A37 SLC25A5 SLC29A1 SLC35F2
SLC39A6 SLC44A2 SLC7A1 SLC7A5 SLK SLMAP SMAD2 SMC3 SMCHD1 SMIM12 SMIM44 SNRNP70 SNX6 SPAST SPATS2 SPC25 SPTBN1 SQLE SQSTM1 SRSF1 ST6GAL1 STAT3 STK24 STK38 STMN1
STRBP SUGCT SUPT16H TAC4 TAF3 TAF4B TARBP1 TARS2 TBK1 TBL1X TEAD1 TEX15 TFR2 TFRC TLN1 TM9SF3 TMBIM6 TMEM131L TMEM135 TMEM168 TMEM209 TMSB10 TNFRSF10A TNFRSF1B TNIP1
TOP2A TOP6BL TOX4 TPM3 TPR TRAPPC9 TRIM28 TSG101 TTC3 TUT4 TXNIP UBE2D3 UBE2E1 UBE2G2 UBE2J2 UBL4A UQCRQ USP48 UVRAG VCP VDAC2 VHL VIM VPS37A VPS41
WASF2 WDR4 WDR43 WDR83OS WRN WWOX XPO5 XRCC5 YES1 YIF1B YWHAB YWHAZ ZDHHC14 ZFP36L1 ZFR ZHX1 ZKSCAN1 ZNF106 ZNF124 ZNF43 ZNF609 ZNF644 ZNFX1 ZRANB2

Down-regulated or lower (500):
ABL1, ACACA, ACSS2, ADAM10, ADAM17, ADD1, ADGRE5, ADGRV1, ADNP, AFF1, AFG2A, AFTPH, AGAP1, AGO3, AGO4, AGPAT3, AIG1, AK1, AKAP8L, ANK3, ANKRD17, ANKRD26, ANKRD28, ANLN, ANO10,
ANTXR2, AOPEP, AP1G1, AP2A1, ARFGEF1, ARHGAP11B, ARHGAP18, ARHGAP21, ARID1B, ARID2, ARIH1, ARL15, ARPC5, ARRB1, ASH1L, ASPM, ASXL1, ATAD2, ATAD2B, ATF6, ATF7IP2, ATG10, ATG7, ATP6V0A1, ATP6V0A2,
ATRN, ATXN7L1, AXIN1, BCAT1, BCR, BDP1, BICRAL, BIRC6, BMAL2, BMPR1A, BPTF, BRAF, BRCA1, BRIP1, BRWD1, BUB1B, CALN1, CAPZA1, CASP3, CCDC12, CCDC138, CCDC57, CCDC88A, CCNI, CD55,
CDC25C, CDC45, CDC7, CDCA8, CDK13, CDKAL1, CDR2, CDYL, CENPE, CEP170, CEP350, CEP85, CEP85L, CERS6, CFAP20DC, CFH, CHST12, CLASP1, CLASP2, CLCN3, CLIC4, CLTC, CNOT10, CNOT4, CNST,
COG4, COPS2, CREBBP, CRKL, CRPPA, CS, CTNNA1, CUL3, CUL4A, DBT, DCAF5, DCAF7, DCP2, DDHD1, DEK, DENND1B, DGCR8, DHDDS, DIDO1, DMXL1, DNAH14, DNAJB6, DNAJC9, DNMT1, DPEP2,
DPP8, DYRK1A, E2F3, EEF1D, EEFSEC, EIF2B3, EIF4G2, ELF2, EML4, ENOSF1, EPC2, ERBIN, ERI3, ERO1A, ERP44, ESF1, ESRRB, ESYT1, ETF1, EVL, EXOC4, EYA3, FAF1, FAM13A, FAM13B,
FAM171A1, FAM193A, FBXL13, FBXL18, FBXL20, FBXO11, FBXO42, FBXW11, FDPS, FERMT3, FNDC3A, FOXK2, G3BP2, GAB2, GABPB2, GALNT5, GANAB, GATAD2B, GBE1, GDI2, GDNF, GEMIN5, GLRX3, GLYR1, GNPDA1,
GOSR1, GPC5, GPHRA, GRB2, GTF2I, GTF3C2, H2AZ2, HCFC1, HDAC2, HDAC4, HDAC8, HECTD1, HERC4, HIPK2, HIVEP1, HLCS, HM13, HMGCS1, HOMER1, HS3ST3A1, IGF2BP3, ILF3, ILRUN, IMMP2L, IPO7,
IRAK1, ITCH, JAK2, JMJD1C, KANSL1, KCNK1, KCNQ5, KCTD11, KDM3B, KDM4B, KIAA0319L, KIF14, KIF2A, KLHDC10, KLHL20, KLHL23, KMT2E, KYAT1, LATS1, LDLR, LIMA1, LIMD1, LIN28B, LMBR1, LRCH3,
LRP12, LRRC69, LRRC8B, LRRFIP1, LSG1, LTN1, LUZP1, LYRM4, M6PR, MACF1, MAP4, MAP4K4, MAPK1, MAPKAPK5, MARCHF5, MARF1, MARK2, MBD4, MBNL1, MBNL2, MDM4, MED13, MEIS2, MFN2, MFSD11,
MIA3, MICAL2, MKNK2, MLLT10, MPHOSPH9, MRPL37, MSH2, MSI2, MSL2, MSN, MTX2, MVD, MYDGF, MYO16, MYO19, MZT2A, N4BP2L2, NAE1, NAT10, NCAM2, NCAPG2, NCBP1, NCKAP1, NCOA2, NCOA3,
NCOR1, NDC1, NDUFS1, NDUFS4, NEK1, NETO2, NFAT5, NFATC2IP, NFYC, NIBAN1, NKTR, NOL9, NPAT, NPEPPS, NR2C2, NR6A1, NRDC, NSMCE2, NUCKS1, NUFIP2, NUMB, NUP214, NUP98, OGDH, OPA3,
PAFAH1B1, PBRM1, PCDH9, PCNX4, PDXK, PHACTR4, PHF14, PHKB, PI4KB, PIAS1, PIK3C3, PIK3CA, PIK3CB, PIP5K1B, PIP5K1C, PJA2, PKIB, PKN2, PLAGL1, PLCL1, PLEKHA5, PNISR, POLA1, POLR3A, POLR3E,
POM121C, PPIG, PPP2R5C, PPP6R2, PRIM2, PRKCA, PROC, PSPC1, PTH2R, PTK2, PTK2B, PTPN7, PTPRC, PTPRS, PUDP, PUM1, QKI, QRICH1, QSER1, RAB33B, RAB3GAP1, RAD51B, RALGAPA1, RANBP10, RANBP9,
RAVER1, RBBP4, RBL2, RBM33, RBM39, RBM5, RC3H1, RCSD1, RESF1, RHAG, RNASE3, RNF10, RNF115, RNF157, RNF168, RNF38, RORA, RPAP2, RPL9, RPN1, RSF1, RTF1, RTN3, SAFB2, SCAF8,
SCARB1, SCD, SCLT1, SCN9A, SDHC, SEC31A, SELENOI, SENP6, SETD2, SETX, SF3A3, SFSWAP, SFXN5, SGMS1, SH3GL1, SHLD1, SIPA1L1, SLC25A16, SLC25A21, SLC25A25, SLC25A33, SLC27A5, SLC35F5, SLC5A3, SLC6A6,
SLC7A11, SMAD3, SMARCA2, SMYD3, SND1, SORCS1, SORT1, SOS1, SPRED2, SPTLC2, SREBF2, SRP72, SRPK2, SRRM1, SRRM2, SRSF10, ST3GAL3, ST8SIA6, STAG2, STAT5A, STAU1, STIL, STK40, STRIP2, STXBP5,
SUGP2, SUMF2, SYNJ2, TAB2, TAF15, TAF1D, TASOR2, TBC1D5, TCF12, TEC, TERF2, TET1, TEX10, TFCP2, TFDP2, TGFB1, TGFBR1, TGFBR3, TIAM2, TMEM116, TMEM165, TMEM245, TMEM87A, TMOD1, TNIK,
TNKS, TNPO1, TNPO2, TOMM20, TRAPPC10, TRAPPC12, TRIM24, TRIM27, TRPM7, TRPS1, TRRAP, TSEN2, TTC21B, TUT7, TXK, TXNL1, TYW1, UBE2D2, UBE2G1, UBE2K, UBE2L3, UBN2, UBXN4, UFD1, USO1,
USP14, USP32, USP8, VPS13B, VTA1, WARS1, WDFY2, WDR26, XKR3, XRCC4, YARS1, YIPF5, YWHAQ, YY1, ZBTB44, ZC3H3, ZCCHC7, ZCCHC8, ZEB2, ZFAND3, ZNF207, ZNF398, ZNF451, ZNF621, ZNRF3

Gene set: K562 TACEDINALINE 1ΜM 24H
